Organism: Homo sapiens
Source: Enrichr library L1000 Kinase and GPCR Perturbations
Set type: genes differentially expressed after knockdown, knockout, mutation or overexpression of the named gene
Resource: https://clue.io/

Up-regulated or higher (300):
DR1, MRPS18A, GPATCH1, EXOC1, POU3F4, LTB4R2, DMC1, TNP2, DKK2, OR10H1, IFNA2, TCF12, PACRG, TAF1A, RBBP9, SOX1, TSSC4, MRE11, FBXO22, GML, MAP3K13, ZNF292, MYOG, FLJ13224, GAGE1,
GP1BB, TEX13B, HNRNPUL1, THAP9, PRDM11, CHCHD2, H4C7, LAMC2, MATN4, VPS16, PAPPA2, RASSF9, OR2B2, ISOC1, VPS4A, TAAR2, PTGES, MRPL41, SRP14, LMNA, SPANXC, C3orf36, RBMXL2, GABRB1, KCNV2,
PMCHL1, ZNF614, AOC4P, SPATA31F2P, SLC39A9, CENPQ, IFNA16, GATB, RPS14P3, MORC1, ADAM2, STK4, MAGEB3, FAM50B, GPATCH4, ANP32CP, RPL7, SPIDR, CCNK, BIN2, RDX, NRF1, RBL1, SNAPC2, TRPC7,
HEXA-AS1, CUEDC2, DDIT4, NEUROG1, MIP, FAU, ST7, FLJ20712, WSCD2, RPGRIP1L, PPP4R4, ROBO4, DLGAP1, TMEM143, MLH3, LAMB4, LINC03124, YTHDC1, LPCAT3, ZNF79, PRB3, MGAT5, GYS1, TACR1, LLPH,
QTMAN, HRH2, LOC728855, KIR2DS4, SLC35F5, NPHP1, RAB3GAP1, PLEKHA8P1, IFNA7, PCDH11X, SMC5, YEATS4, GNG12, NR1D2, ARL15, SNU13, ZBTB24, ERC2-IT1, TRAV8-3, CEP72, MYEF2, CCT8L2, KIF25-AS1, SLC14A2, GIPR,
ZBED8, NKX2-5, RPAIN, TRIM48, WDR25, DTX4, MIR622, FSHB, MCAT, MAML3, COPS2, BTBD7, NOP14-AS1, TUSC2, PAGE4, KRTAP9-9, LPL, TAS2R10, CDX2, SENP6, XYLB, HPSE2, TRMT11, RAD21L1, MLLT1,
FAM186A, ERCC3, GFM1, TBCD, AP3S2, ARSD, SNAPC5, KIF1C, CACNA1G, DND1, ADRB1, ZMAT3, ST20, TNNI3K, NEURL1, ARFGAP3, FSCN2, CSHL1, P2RX3, GPR25, LINC00472, SSTR5, PDE4A, MUSK, LOC100507164,
MAGEB4, KRT8P12, TMEM238L, TKFC, PTPN2, CYP2A13, ICAM3, CDC14A, ZNF234, VENTXP1, THNSL1, PTCD3, CYTH2, ITPA, PCDH11Y, CASP8, AMFR, TREH, HABP4, CRLF2, KRTAP4-7, FAM135A, TTTY2, H4C11, LOC100130331,
TRPA1, RAB32, AGAP2, TBC1D2, PIK3R4, TLN2, ZNF460, KIF11, MRPS18C, PRAMEF12, FICD, ADPRH, FOXK2, MOB1A, ELAC2, PGLYRP1, PRO2964, MPIG6B, SLC19A4P, CACNA1C, USH2A, LOC100130741, GNRHR, DYRK2, PPIAL4A,
ITGB1, ALPK1, DEF8, PUS7L, FAM224A, ZSCAN9, ZNF440, VHL, HOXA7, PCSK2, RNF17, BCAT2, PRO2012, PAK1, UTP6, MBP, ELOVL2, GPR75, NAA11, TMEM8B, FLJ11710, SLC68A1, GPR63, GCM2, METTL1,
MPL, SYCE1L, LGALS14, CDX1, OR7E24, HCG9, PRRX2, FOXD3, TDRD12, LCT, HOXA4, CNOT4, SMARCE1, PPARD, TTI2, ADTRP, ZNF221, CCNF, ZNF225, CRYGA, INSL6, LCOR, EZH2, GABRR1, SIK2,
SMOX, PRB4, TRPM1, CASP4, VCPIP1, RGS10, CYP2A7P1, IFT20, HRH4, CTAGE1, FAH, EED, BTN3A3, KLK14, FOXE1, PHF8, CHEK2, CRACDL, HNF1A, IL9R, OR12D3, RINT1, SPAM1, RBFA, GUCY1B2

Down-regulated or lower (300):
ACIN1, ACOXL, ACRV1, ADAMTSL2, AGPAT3, ANGPT2, ANKRD13C-DT, ANKRD40CL, AOC3, AP2B1, ARAF, ARC, ARHGDIB, ARMC9, ARR3, ASB4, ASB6, ASB8, ATG4B, ATP2C1, AZGP1P1, B3GNT4, BCL2L13, BCLAF1, BCORL1,
BEAN1, BIN3-IT1, BMP15, BMS1, BNIP1, BRD1, C1orf21, C22orf31, CACNA1B, CAPN11, CATR1, CCDC81, CCL16, CD247, CDC45, CDIPT, CERS2, CFAP68, CHRD, CHRNA4, CHRNA6, CHRNB4, CHRND, CHSY1, CLCNKB,
CLDN17, COBLL1, COIL, CRHBP, CRTAM, CSTPP1, CTBP2, CUL4B, CYP2B6, CYP2C8, CYP4A11, DAG1, DGKQ, DGKZ, DHX34, DIAPH2-AS1, DNAJA3, DNAJB5, DNAJC11, DNAJC28, DNASE2, DNMBP, DRICH1, DUS1L, DUSP3,
DUSP8, EDNRB, EGLN1, EIF2D, ELF5, EMILIN2, ENOSF1, EPHA5, EXD3, EXPH5, F12, FAAP100, FBXO9, FCAR, FN1, FOXRED2, FTCD, FUS, FXR2, FXYD3, FZR1, GABPB1, GLB1L, GLG1, GLYAT,
GNG13, GOLGA3, GPR173, GPRIN2, GPT, GRB10, GSTT2, H2AP, HAS2, HBQ1, HCN2, HDDC2, HMCES, HOOK2, HSPB7, HSPE1, ICOSLG, IFNA10, IFNA17, IFNA8, IMPG1, INTS11, JPT2, KCNA3, KCND3,
KCNH6, KCNK7, KHDRBS1, KIAA1654, KLHL18, KLHL25, KLKB1, KRT38, LARP4, LATS1, LCK, LECT2, LENEP, LOC100127886, LOC100131298, LOC155060, LOC220077, LOC79999, LPAL2, LPAR4, LRFN3, LRP6, LRRC3, MAN1A2, MAP3K12,
MASP1, MBNL1, MEIS2, MGC13053, MICAL3, MIEF1, MLEC, MRPS34, MTSS2, MXI1, MYL4, NALF1, NAT2, NCKAP1, NDST3, NFIL3, NME3, NOD2, NPR2, NPY1R, NRIP2, NSD3, NUCKS1, ODR4, OLA1,
OMP, OR10H2, OR5I1, OR7A17, OSBP2, OVOL2, P2RY4, PABPN1, PCDHB17P, PCDHGA3, PDE12, PDZRN3, PHLDB1, PIN1, PLA2G2A, PLAA, PLG, PMEPA1, POLR2I, POLR3F, POP1, POU6F1, PPIEL, PRAMEF10, PRDX2,
PRODH2, PRPF4, PRR3, PRRC2A, PRY, PTGDR, PTPRS, PWP1, RAB3D, RABL6, RALB, RAP1B, RARS2, RASL10A, RBM4, RFPL1, RHD, RIMS3, RIPK2, RMC1, RNASEL, RNF126P1, RRAGB, RRN3P1, RRP15,
RXRB, SAP30, SCN1A, SEC23IP, SEC62, SEMA4G, SERINC1, SERP1, SFRP5, SGK1, SGPL1, SLC13A3, SLC15A1, SLC16A8, SLC25A28, SLC25A31, SLC30A4, SLC34A1, SLC4A10, SLC6A1, SPACA1, SRPK1, SRSF4, STX2, SUCO,
SULT1E1, SUV39H2, TAF7, TAPBP, TCF3, TCL6, TCP10L3, TEAD3, TES, TFB1M, THOP1, THSD7A, TLR4, TM6SF1, TMCO1, TMEM53, TMEM59L, TMSB15A, TNK2, TOP3A, TRAFD1, TRAPPC13, TRBC2, TRD, TRIM3,
TRIM46, TRPC4, TSPAN32, TSPO2, TTC39A, TTLL3, TUFM, TULP2, UMOD, USP2, VEGFB, VIPR2, VN1R1, VPS41, VSNL1, WDR7, WEE1, WNT10B, XPNPEP3, YBX3, YPEL5, YY2, ZBTB7C, ZC3H7B, ZNF24

Gene set: CLK1 knockdown 96h HA1E
